Organism: Mus musculus
Source: Enrichr library SysMyo Muscle Gene Sets
Set type: genes differentially expressed in disease samples or models against controls
Resource: http://sys-myo.rhcloud.com/

Down-regulated or lower (128):
Cst6, Atg4d, Gm15635, Inpp5a, 4930512H18Rik, Lurap1, Tsc22d3, Slc33a2, Stk40, Plekhb1, Myo18a, Bhlhe40, Phlda3, Bckdk, Nol3, Fbxo31, Akt2, Ppp1r15a, Ilrun, Amigo1, Zfp938, 2310030G06Rik, Hectd1, Nhlrc1, Tbx1,
Spryd7, Rorc, Me1, Ipo13, Npepl1, 2310061I04Rik, Mettl22, Myh14, Vamp5, Carns1, Pstpip2, Asb2, Cltb, Card14, Gpt, Prkcq, 1500015A07Rik, Larp6, Tmub1, Gm15417, Fam53a, Mchr1, Sdhaf1, Slc25a33, Twf2,
Lrp11, Ksr1, Adcy9, Ehbp1l1, Gprc5c, Arhgap44, H3c15, C630043F03Rik, Ctf1, Amotl1, Cish, Vldlr, Ppp1r37, Nt5c3, Dnajb2, Fhip2b, Iba57, Sgms1os1, Map1lc3a, Synrg, Ablim2, Tfeb, Enho, Castor2, Lipt1,
Ube3b, 9030612E09Rik, Mpp3, Tacc2, Gaa, Hagh, E230013L22Rik, Ppp6r2, Snta1, Slurp1, Pbxip1, Mapre3, Tmem116, GM15440, Rabgef1, Angptl6, Zdhhc18, Vamp2, Slc4a3, Pou6f1, Oplah, Ttll11, Tpbgl, Mt4, Rrad,
Ube2o, Angel1, Nqo1, Fads6, Acacb, Wfikkn2, Nherf4, Pick1, Wdtc1, Tcea2, Mt2, Hook1, Adcy2, Ubxn6, Sctr, Cpe, Mtg1, Myh7b, Cnksr1, Tmem52, Bsdc1, Mrgprh, 1700096K18Rik, Catsper2, Sh3rf2,
Scn1b, Mid1ip1, Dcaf11

Gene set: MGS1350 Murine male age12wk tib anterior 3days post myotoxin injection glycerol v cardiotoxin GSE45577
Study: GSE45577
